Set: Ivabradine (hydrochloride)_SNU-1
Species: Homo sapiens
Database: Harmonizome dataset Tahoe Therapeutics Tahoe 100M Perturbation Atlas
Description: Ivabradine (hydrochloride) perturbation in SNU-1 cell line (Tahoe Therapeutics)
Set type: drug perturbation
Association: gene-drug perturbation associations by differential expression of gene following drug perturbation
Measurement: gene expression by RNA-seq

Increased expression (100):
PTMA VCL AHNAK TMSB4X ACTG1 PDE4B HSP90B1 HSP90AB1 NFAT5 TJP1 B3GALT1 ENO1 EEF2 INPP4B FOXP1 RBMS3 POTEF EFNA5 NPAS2 HSPA5 HSPD1 NPM1 CPED1 PABPC1 NFIA
PCBP2 EIF4A1 RPL3 DSCAM ENO2 BNIP3 APP CAMKMT DLG1 PRELID2 RPL23 HNRNPA1 CALR SET SSBP2 RPL4 ENOX1 CSDE1 LPP NAP1L1 RPL37A ZEB1 PDGFC HNRNPU DNAJC5
SCD NBEA MYL6 HDAC9 EIF4B SYNCRIP SMYD3 ANKRD11 PTPRG EIF4A2 CDC42BPA EVI5 PPP1R15A SOX6 PLEKHA4 CANX SEMA3A SRRM2 CD47 RBM39 TRERF1 SBF2 RPS27A PIWIL1 HNRNPR
EBNA1BP2 RPL13A RPS3 BIRC6 GNPDA1 LDHA TGFBR3 SMC3 PPM1L RERE RPS12 GCNT1 LOXL3 YBX1 HSD17B12 TBC1D5 HSP90AA1 UBE2D3 EIF3A COPA PDE10A GOLGA4 MYL12B RPS8 HDLBP

Decreased expression (100):
GAPDH PDE4D CCND1 RPS2 RTN4 AP2B1 IRF2BP2 ALDH1A2 BMP10 WSB1 TXNRD1 CD55 TASOR2 MAP1LC3B PHLDA1 RPS6 NAMPT VPS13A LOC112694756 HMGA1 H1-4 UBC G2E3 EEF1A1 IRS1
KMT2E SGMS2 ITGB1 COMMD10 RPL17-C18orf32 SHC1 SMNDC1 MRTFA ERC2 S100A10 CARS1 RPL38 DIAPH3 FER PSMD1 RUSC2 ATN1 MEF2A SLC71A1 RPL21 KPNA4 BACH2 RELA CREB5 ARL5B
CENPE HIVEP2 TSC22D2 BRD2 HEG1 THBD CACNA1D BRD4 DIPK2A NUCKS1 CNOT4 SPRY4 INO80 S100A11 RPS15 KDM6B ZCCHC8 SH3TC2 HJURP CAMTA1 PPP4R2 ATP5F1B RPS6KA3 HILPDA NDE1
ZNF608 CLTC SIPA1L1 C1orf52 LRRC58 MT2A MAP4K5 GNB1 IPO11 NIPBL ALDH3A2 RABGEF1 RUNX1 PSMA3 CWC27 RNF19A NUP98 DHFR PPP2CB JAK1 HSPA8 SNAPC3 TRA2B RASAL2 MARK3
